# Mir-133B Slow Duchenne Muscular GSE156267 2

Organism: Mus musculus
Source: Enrichr library RNAseq Automatic GEO Signatures Mouse
Set type: genes differentially expressed between conditions of a GEO RNA-seq study

Up-regulated or higher (250):
1700128F08Rik, 2310057M21Rik, Adamts8, Adipor2, Adra2a, ADSS, Aff1, Agap2, Alg9, Alpl, Ang, Ankrd23, Ankrd6, Aqp1, Arid3a, Arrdc3, Atf4, Atp5mj, Atpaf2, Avpi1, B3galt1, BC068281, Bcl2l1, Bend7, Bmp6,
Brca2, C730034F03Rik, Cadm3, Carmil3, Ccdc61, Ccl21a, Cdc14a, Cdk18, Cenph, Cep68, Ciart, Cldn12, Cnpy3, Cntfr, Coxfa4l2, Cpm, Cxcl14, Cygb, Cyp2e1, Degs2, Dgkh, Dhrs3, Dhx33, Dnaja4, Dnajb5,
Dnajc3, Dnph1, Doc2b, Dph1, Dph2, Dusp5, Duxbl1, Dym, Ednrb, Efcab5, Eya2, Faap100, Fam117b, Fbxl15, Fgfr3, Fhl5, Fkbp5, Gadd45gip1, Gal3st2c, Galnt7, Gapdh, Garin5a, Gla, Glul, Gm10118,
Gm11585, Gm12854, Gm14494, Gm17084, Gm18537, GM20489, Gm20605, Gm2308, Gm3005, Gm3173, Gm37601, Gm42715, GM42742, Gm4609, Gm4654, Gm5479, Gm5784, Gm7389, Gm8206, Gm9726, Gm9742, Gpr17, Greb1l, Gvin4, H2-Eb2,
Habp2, Hopx, Hs3st3b1, Hvcn1, Ier5, Ift22, Il2ra, Impact, Ino80, Irf4, Irs2, Katnb1, Kcnh7, Elk1, Kcnj3, Kctd13, Kif1a, Kif24, Klf10, Klf13, Klf15, L3hypdh, Ldhb-ps, Lfng, Lin7a,
Lnx1, Lrmda, Lrrc8a, Lvrn, Lyve1, Mafb, Magi2, Map3k6, Map4k1, Marchf3, Mboat7, Mcf2l, Mknk2, Mlst8, Mmp28, Moap1, Mob3a, Mre11a, Mrps24, Mvk, Myh2, Mzf1, Nenf, Nfe2l2, Nlrc4,
Npepl1, Ntn1, Nubpl, Nudt13, Nudt21, Nup160, Nup210l, Opcml, Id3, P2ry14, Pacc1, Pcdh19, Pcdhga1, Pde8b, Pdxk, Pebp4, Per2, Piwil2, Pkd1l3, Plcxd2, Plin3, Plin4, Polg2, Polr2e, Pp2d1,
Ppih, Ppp1r14bl, Prodh, Psmb8, Psmg2, Ptch2, Ptp4a3, Qpct, Rab27a, Rcc1, Rgs5, Rnf113a1, Rnf225, RP24-77E13.4, Rpl19, Rragb, Ryr2, Scmh1, Sema3d, Sap130, Sgms1, Sgms2, Sh2b3, Sh3gl1, Shisa4,
Skil, Slc10a6, Slc14a1, Slc1a7, Slc25a29, Slc25a30, Slc2a1, Slc38a3, Slc43a3, Slc4a8, Slc6a1, Slc6a17, Slc7a8, Slfn3, Slfn5, Smcr8, Smpd3, Socs2, Sorbs3, Xdh, Stx3, Sycp3, Tango2, Tbrg1, Tef,
Thumpd2, Timp3, Tle1, Tmco6, Tmem129, Tmem14c, Tmem205, Tmem254, Tmem86b, Togaram2, Tpst2, Trib1, Tsc22d3, Ubald1, Uqcc5, Vegfd, Vtn, Wipf2, Xntrpc, Zbtb16, Zbtb9, Zfp142, Zfp784, Zfp800, Zfp937

Down-regulated or lower (250):
Begain, Gm3252, Upp1, Yju2, B3galt2, Foxc1, Tceal9, Ctf1, Plp1, Tll1, Gm8186, Kdr, Grk5, Gprin3, Osgin2, Gm3696, Smpx, Gm11914, Scnm1, Cnr2, Itih2, Stc2, Zfp618, Wdr13, Tjp2,
Arhgef26, Rpl11, Sh2d4a, Cyp4f13, Brf2, Gamt, Nos2, Spon2, Cops7b, Gm3604, Ccsap, Mak16, Slc38a7, Hoxb9, Lin28a, Atp6v1f, Msl1, Upf3b, Nrbf2, Gm7887, Fabp5, Cplane2, Edil3, Hoxd4, Plekhg1,
Tmem236, Hoxa9, Yeats4, Mvd, Enpp3, Mc5r, Ldb2, Spi1, Gmnn, Sap25, Ergic3, Gm3752, Drg1, Akr1e1, Ccnf, Cadm1, Cetn2, Kif14, Nr2f1, Zfp955a, Prdm1, Pals2, Gtf3c6, Gm42718, Zfp956,
Vcpkmt, Gramd2b, Ndufaf5, Rab13, Gm3739, Chn2, Gramd4, Prrt2, Zfp608, Fbxl7, Arhgef19, Ovol1, Zfp516, C1d, Hck, Hyls1, Zbtb42, Sv2c, Ndufb10, Srp14, Rgs16, Slc13a4, Gtf2ird1, Map3k15, Gm3411,
Zfp954, Prnp, Cd59b, Dpf3, Rasl11a, Smim11, Oas1c, Sh3gl3, H3c6, Med4, Sfr1, Ppfia2, Pkhd1l1, Paf1, Ccndbp1, Adgrf4, Fkbp2, Pcdh12, Hspb3, Cox4i2, GM17555, Ddit4l, Ccdc162, Arl2bp, Plekha5,
Txlna, C1qtnf2, RP23-145I16.3, Rad1, Cirbp, Tmem98, Cep78, GM21750, Gm4332, Lipt2, Setmar, Efcab9, Gm29718, Pdik1l, Tekt1, Serinc5, Gm4724, Mrfap1, Timeless, Mtif3, Madd, Lmod3, Cavin3, Apobr, Alox12,
Rnf220, Galnt2, Tubg1, Cerkl, Med11, Commd1, Gm9845, Gapdhrt2, Parl, Lipt1, 2310034G01Rik, Zmynd15, Aim2, Rpl22, Gcsh, Dennd2c, Dcaf12l1, Snx9, Blmh, Zfp30, Zc3h3, Recql, Anxa7, Ift27, Trmt112,
Gvin-ps4, Nr5a2, Cbr1, Reps1, Adat2, Epb41l4b, Rbmx2, Rtp3, Stx4a, Igsf9, Crlf1, Smarcc1, Zc3h13, Ik, Ntf5, En1, Topors, Arl3, Hfe, Rps27a, Tceal7, Trim13, Ambra1, Gm6644, 1810009A15Rik,
Dctn5, Siglece, Wdr47, Zc3h15, Myh11, Trmu, Gm1980, Klhl11, Dsc2, Gm11839, Col28a1, Znrd2, Mss51, Gm29394, Armcx1, Gid8, Zfyve19, Plpp1, Pdzrn4, Clca2, GM10040, Ccdc90b, Arxes2, Mid1, Il18,
Adra1a, Tsnax, Ncaph, Pik3r3, Tyw2, Rtl8b, Tpst1, Smarce1, Avil, Cbr2, Ablim2, Meis2, Impdh2-ps, Acrbp, Dnai1, Mmp11, Msto1, Mycn, Rhod, Pagr1a, Tpk1, Pitpna, Zfp94, Hmcn1, Palmd

Study: GSE156267
